Organism: Homo sapiens
Source: Harmonizome dataset Tahoe Therapeutics Tahoe 100M Perturbation Atlas
Set type: drug perturbation
Association: gene-drug perturbation associations by differential expression of gene following drug perturbation
Measurement: gene expression by RNA-seq

Increased expression (100):
GLCCI1, FAM20C, SMAD3, SIPA1L1, NTN4, LHFPL2, CD44, MAP4K4, NHS, TGM2, ARHGAP5, NAV2, KSR1, STK38L, H1-0, COL7A1, VMP1, SEPTIN9, FHL2, PTPN12, EXT1, SIK3, PALM2AKAP2, GPAT3, OS9,
DOCK5, WWTR1, IL1R1, TFPI, ADAMTS14, PITPNC1, TBC1D8, ITGA2, RFFL, MT2A, MYH9, DAB2, HLA-B, SPSB1, NPC1, SLC6A6, PRELID2, ECE1, GFPT2, UBE2H, MYC, TTC28, HAS2, ITGB1, ARHGAP42,
NRP1, RBM39, ATP2B4, PPFIBP1, DHRS3, HIVEP2, STX1A, LAMC1, RAB27B, TPST1, ACTN4, SRGAP1, STAT3, ACTR3, HEG1, ZC3H12C, NCOA7, ZEB2, ANGPTL4, ADD3, TMCC3, GPRC5A, TOP1, SPRED2, LAMA4,
SLC4A7, TNNC1, CTNND1, HIF1A, B4GALT5, MYO10, OGA, DCBLD2, FAM3C, VCL, CORO1C, EREG, MSN, INTS6, TJP1, LUZP1, ABTB2, STRN3, ANXA10, NPTN, HPCAL1, ITGB5, CNOT12, ANKRD36, SMURF1

Decreased expression (100):
VIM TMSB10 PDE4D DPYD CXCL8 TFPI2 IGFBP3 MEF2A USP34 ZMYND8 CDH13 KDM2A DST ABCA1 PHLDA1 NRG1 APBB2 ESYT2 SERPINE2 RBPJ PTMA S100A6 RPLP1 AGAP1 CAMK1D
CDH2 PKM PARP8 STC1 PLOD2 TMSB4X SDK1 CA12 ZFP36L1 NAV3 ANK3 GBE1 SCD NDRG1 RIOK3 TMTC1 PTGS2 PIAS2 PNRC1 DLG1 EGR1 MTSS1 LMAN1 BCAT1 MECOM
TIMP3 UBR5 CYP51A1 NAMPT MARCKS BTG1 TSPAN5 HMGCS1 UBA6 OXR1 PHF21A FAM13A RICTOR ITPR1 FTL HSP90AA1 IER3 FN1 TEAD1 PTGIS INSIG1 RPS19 GPC6 MKLN1 RPL34
POTEF ABCA6 TNFAIP3 PLIN2 P4HA1 PAG1 HSP90AB1 WWC2 ERRFI1 ATP1B1 SERPINE1 ANKRD28 NBEAL1 MYADM MRPS6 ITGB3 F3 TAS2R14 KYNU GALNT18 CACNB4 PCBP2 TRPS1 ASPH CDCP1

Gene set: Cysteamine (hydrochloride)_NCI-H1792
Cysteamine (hydrochloride) perturbation in NCI-H1792 cell line (Tahoe Therapeutics)
